CRCGN008_HEPG2_24H:L14
Homo sapiens, Harmonizome dataset Carcinogenome Chemical Perturbation Carcinogenicity Signatures

benzo(a)pyrene 10.09 um perturbation at 24 h in HEPG2 (Carcinogenome)

Set type: small molecule perturbation
Association: gene-small molecule perturbation associations by differential expression of gene following small molecule perturbation
Measurement: gene expression by L1000 assay

Increased expression (1000):
PSMB8 INPP1 ABCB6 ABHD4 MLLT11 LRP10 CCDC92 BLCAP LSR DUSP14 TUBB6 PRKCD RFNG DDB2 ANKRD10 MICALL1 PMAIP1 BAD P4HA2 ADO LOXL1 GNAI1 CPSF4 ALAS1 DYNLT3
KEAP1 RPS6KA1 ABCF3 GPC1 KLHL21 TERF2IP CBR1 GAA UBQLN2 EAPP FOSL1 TIMP2 NISCH TXLNA P4HTM TOR1A TESK1 ZNF79 NUDT9 BAG3 NOTCH1 RIPK1 MAPKAPK2 FBXL12 TCEA2
ADGRG1 DRAP1 POLD4 MCOLN1 CIAO3 SLC75A1 TBPL1 DYRK3 PRAF2 SGCB NFKBIL1 ATG9A DOLK SHC1 MAP7D1 PIGG DHRS7 MBD1 E2F2 FAH THSD1 RNF25 DFFA PRKCQ ELMO3
PSMB10 TP53I3 RXYLT1 LGMN SKIC2 OSGIN1 PLCB3 NRBF2 SCAND1 ROM1 MSX2 IGFBP3 GOLM1 EML3 TNFSF9 DDR1 MGRN1 HCFC2 TWF2 H2BC21 CCND3 PAOX MBOAT7 AMDHD2 PNKP
MINDY1 HOXA10 GPER1 NIT1 ULK1 PIK3R3 E4F1 SURF2 FBRS PTGES LRRC41 BECN1 SETD1A RALGDS TMEM115 TSEN2 TNFRSF12A H2AB2 DNM2 STXBP2 ZBTB32 ADGRD2 FPGS ZNF212 DNM1L
FASN RGL2 KHDC4 CLBA1 H2AC25 TLE3 INO80B PICK1 CDC25B UBE2Q1 ZNF226 ZNF205 MAGI1 PLOD3 PRCP ZNF45 PPARG TKTL1 CABYR PIGQ MAPK13 TBC1D10C ZNF358 UTP11 UIMC1
SEMA6C INPP5E TRAFD1 TYK2 CPTP NT5C PLPP1 PROCR OFD1 TSKU OXCT2 SEC14L2 KIFBP SFTPB IQCC SLC25A28 TSPYL2 CTDP1 HPSE PHKG2 TRIM8 CIC GADD45G ADRB2 KDM3A
CDK20 CGRRF1 ARSA FOS MLF2 TFE3 GPN2 PHTF1 TRPM4 OPLAH SLC61A1 UBXN6 PPP1R2 CSRNP2 RIC8A TCF15 ARHGEF2 CEP76 PLCH2 COL7A1 PELO CORO1A HLA-B ZNHIT2 NSUN3
SMIM40 PGRMC1 ARPC5L ERCC3 INTS5 BPNT2 ZNF432 FOXJ3 INPPL1 ATMIN DGKA KLHL36 RHOT2 SLFN12 XPC LRRC42 ABCA7 ULBP2 CASC3 SNRNP27 CGB8 SCPEP1 FUZ MAPK8IP3 ZNF646
CLK3 PLEKHM2 ANGPTL4 POLR2H KRI1 ACTR1A OGFR ZBTB43 MARCHF5 USP19 AMN NT5E ZBTB17 RIN1 TBC1D31 TXNRD1 TIGAR TNFRSF6B TCAP PRR15L MRFAP1L1 NKX2-1 TNFRSF1A PMS2 SORBS3
GADD45A POLL FMNL1 NUCB1 NAA60 TRAPPC2 ZNF222 THAP10 ETV7 FBXL8 MPPE1 FBXO46 IKZF4 ZNF268 ZNF227 DGAT1 TUBA3C ST6GALNAC4 ARFIP2 LOC114841035 CD70 ZNF219 HGS GPATCH2 HTRA2
NOL3 PITX3 LRPAP1 TPRA1 RALB POMGNT1 KIF20A FKBPL STAT3 MICALL2 ROGDI ARAP1 ZNF211 ABL1 GDE1 TCP11 SDC4 SNAPC2 COQ4 ZNF200 ASCC2 CNPY4 NQO2 SGSH ATP6V0B
MDFI RAB11FIP2 NINJ1 TNNI2 IL4R NGRN GSDME PSMD2 PSTPIP1 IP6K2 PPP4R1 RAB9A FAM246A GLI1 SMUG1 ZBTB48 MYG1 PRRC2A SLC25A22 FDXR PRSS22 GBX2 AP2M1 CRLF1 TMBIM6
PHF1 DEF6 RPP38 ODF2 SH2D2A PORCN DNAJB2 TLE6 TCTN3 SLC3A2 NAB2 PI4K2A SLC10A3 SHB PACSIN3 THUMPD2 ANKRA2 STBD1 CLCN7 ELF4 PLEC ABCD1 CDK11A CXCR3 IZUMO4
MICA FHIP2B SSBP2 THOP1 ZNF580 DOHH CYTH2 ENDOG NDST2 VDR RXRA CPM PIWIL2 TOE1 GNG10 VPS35L HSPB3 ISCU PYGL MIDEAS PSMD13 SDK2 ZSWIM8 LOC124904942 NR2C2
ORMDL2 NFKBIA BRMS1L CCNL2 GTF2F1 ACSL5 POLG2 PIGB COL17A1 RHOC DUX4 ATP6V1G1 PMCH PPP3CC FFAR3 HSPB8 UBE2M PRKAB1 PLD2 C6orf89 CSNK1E AGPAT2 CYTH3 CCP110 DUSP11
DNTTIP2 TP53TG5 CDK5R1 MAN2C1 RTL10 VSX1 YIPF1 TWNK CASZ1 CYTH4 F8A2 TRABD CARD10 SPATA20 EIF2B4 NFKB2 ZNF7 CKM TSC22D3 CD2BP2 TLK2 SYMPK NFKBIE INPP5K HS3ST1
NKX2-8 IGFBP6 MARCHF2 FXR2 MED9 MYL5 MON1B FEZ2 PCYT1A TRIM21 BORCS6 LAMB3 ATG2A GOLT1B TNFSF14 GTF3C1 MYF5 GRAPL CASP7 RGPD1 ADRA2C DOK1 TRIM13 RAP1GAP THAP3
CDPF1 TSGA10 WDR13 RHOG GCLC RBBP6 ZNF467 CAMLG TFCP2 LOC122526780 CHMP1A TUT7 H2BC12 TRNAU1AP ZFTRAF1 LAP3 CDH22 CATSPERH CD151 SNAI2 RAB11FIP5 CLN8 DZANK1 SCT PRKACG
GPR162 FNDC8 ISCA1 GRK1 ZNF671 HSPA4L HIF1AN GALNS MYL10 TGFB3 ALDH7A1 TAF1C HLA-G HLA-A RRAGC LIPE ZNF426 CERS4 SLC49A3 POMT1 TNPO2 LTB4R SESN1 NELFE EFNB1
ESRP2 SPTBN4 HOXA11 CAMK1 DKKL1 IFT57 CEBPE WDR62 BAK1 ZNF419 HLA-C GTF3C4 SMARCD3 ZNF282 UBE2A SZT2 GRN RNF11 EGF RPS6KB2 UBTD1 LHB SIRT7 CHKB EMD
RSL1D1 RING1 RANBP10 SUN2 ZNF593 FBXW4 TMEM59L TFIP11 EFCAB6 TUBGCP5 PPIC SUPT7L DOK4 ELAVL3 FASTKD5 S1PR2 ZNF239 SYNGR3 CLCN1 MXRA7 ZNF195 ADAM15 MAGEF1 OVOL1 C1QL1
AKAP17A ZNF446 CCDC71 POU2F2 PRM2 IFT20 PRKD2 HMOX1 LTBR CDKN2AIP SH3GLB2 PRRG2 TNFRSF10C ADAM8 RAB40C ENTPD2 ING1 SEPTIN10 HMX1 GNL1 CUEDC2 RNF4 GIPC1 EDC4 DPF1
COX15 ADAMTSL2 DNAH17 RASA4 ZNF557 B4GALT2 GABRE NRIP3 ZSCAN32 GABARAPL1 CYP11B2 CCDC57 THNSL2 TNNT3 SEC31B SLC35F6 KRT3 MSTO1 DNAL4 TUT1 IP6K1 NPAS1 B3GAT3 TP53BP2 ASB6
PARP6 PPY ZNF768 PLA2G4A BARX1 TRIM11 ZNF276 APBB1 USP20 CPT2 TINF2 TTLL3 ACAP1 ARAP2 AMZ2 MAPKBP1 HABP4 PRICKLE3 CHD8 HAND2 CDK9 TNIP1 KCTD5 KIFC3 BRD2
NLRX1 YIPF3 KCTD17 FAM110D TPBG TM9SF1 PRR14 SIRT3 CDC37 CSNK1G1 IL18 RETREG2 ZFR2 TMEM59 RHOF HLA-F IRF9 ZBTB16 ATP6AP1 PYGO1 ARMC7 IL17RA PLEKHF1 ZFPM1 TELO2
CNKSR1 ALG12 IPPK IKZF1 UBA1 ZMAT3 INPP5D WHRN PPL IL1A BASP1 CASP8 DUSP6 LUC7L LYRM2 EDN2 PRMT7 KANK3 UNKL SH2D1A ZNF562 CDKN2B PDLIM7 PANK4 HMOX2
TNFRSF13B APPL2 APH1B TBKBP1 PLEKHO1 BTG2 CRK SCML1 PWWP3A ARL3 TUBGCP2 UNC13D PLK3 TEX30 CTSL SMTN ARSD ATP6V1H SDF2 P3H1 CLIP4 NME3 PCDHA10 NAXD IER2
CUX2 OTUB1 TTF1 AOC2 SAFB2 POLR2B SH3GL1 SHARPIN SCAP KDSR ZNF384 KLK2 SLC22A4 NCBP2 POU6F1 TRIM68 SPSB3 HSPB7 CHMP5 SFMBT1 BRD8 UPF3A PFN2 LIG4 DVL1
PTP4A3 USP6 DTX2 SMPD2 SMARCD2 ITGA7 TRIAP1 PPM1D ATG12 HOXA1 ANAPC2 FRS2 DHX58 PPIE SAMD9 SLC12A4 ABITRAM EMC3 MYOG ZNF688 PINK1 ETS1 KLHL27 RBM48 SRP19
ATP6V0D1 IPO13 YJU2B MSRB1 TUBG2 POMT2 VAMP7 POMZP3 SEMA3F NXF1 ERCC5 ELOVL4 ZNF692 MATK MAFG NIP7 TOR4A HCCS TOLLIP IHH ACTL7B CIDEC SLC4A5 ZMPSTE24 NAA35
PSPC1 RAMP1 IFT140 TSC2 CRAT EVX1 LIN7A CDIP1 ZNF350 C2CD2L HPS6 TOM1 RNF40 HDAC7 ZNF506 RTEL1 FBXW7 FBXL15 BAG6 TRIM38 HIP1R PKD1 SEC61A2 ZNF500 APOBEC3G
PPAN-P2RY11 TSC22D4 CYP4F11 PRSS23 TIPARP DMPK AFG2B TPM2 RABL6 GABARAPL2 TMEM259 KDM5C PLIN3 SSNA1 FOXO4 IL2RB FABP4 PPP2R5B RABGEF1 POLR3F TMEM38B TBP CYBRD1 TRAPPC14 RBM22
GMCL1 ADPGK NFRKB DCLRE1B TEX11 OVCA2 AP4S1 PSMC3IP AK8 ORAI3 ICAM5 FURIN VPS9D1 KIAA0040 ELOVL1 SMG8 FLNA TMED1 GAL3ST1 SLC22A5 FKBP6 ZNF586 AVPI1 JUN MSX1
GRAP2 CHPF2 ABCB9 CLDND1 CYP1B1 CHIC2 ARID5B CDKN2C ZNF787 H2AC6 PDCD11 CIB1 NEU2 TBC1D10B TRIM62 GIT1 STOM SMAD6 UBXN1 SERPINE1 RETN GNAT1 PCBP3 IFIT5 MED17
SLAMF1 SBNO1 ZNF180 ZNF304 SENP2 PRKCZ IGFLR1 MOCS3 BMP1 ANKLE2 TNFAIP8 TMEM222 MAP3K14 PAGE4 CDK10 VILL DNAJB5 CLPTM1 ALX3 XRCC1 GADD45B FAM3A TUSC2 LFNG MOSPD1
FSTL3 ARAF NADSYN1 AQP3 CCDC51 CD58 MMP28 TSPAN1 CYP1A1 KDM5A IER3 KAZALD1 ALOX15B NPIPA6 MAPRE3 FOXD1 A4GALT MRM2 MMP9 TRIM32 AEN PARG TJAP1 BCR TMEM204
TIMP1 SNTA1 TLR1 ZBTB6 TNS1 PIR HPN CKB PGK2 SLC25A44 PJA1 ITGA5 GEMIN6 CIZ1 ZNG1A STX18 TMEM268 SBF1 POLDIP2 IRX4 DXO DUSP7 ANKZF1 YY1AP1 CHUK
IL21R PGGHG CYP2W1 TMEM185B IFT38 HMG20B CHRFAM7A GRWD1 ZNF174 CLSTN3 MVP ZNF821 THBS4 S100A13 ZCCHC10 DSN1 STX1A PML WHR1 CCDC93 NAPSA ZAP70 CIRSR KRT17 PSMC5
MYL11 RPGRIP1 TPD52L2 CDKN2D KIF17 HSFX2 TDRD7 IFT25 DMWD BMP8B INTS1 RPRM RSPH6A KIAA0319L CD2 DALRD3 TTC4 CES2 TM7SF2 HTATIP2 NCLN MCAT EMILIN1 SSTR3 NOSIP

Decreased expression (727):
NT5DC2, LDHD, HMGA2, MYC, SLC25A13, PLS1, PCCB, PSMG1, MELK, MNAT1, SLC35F2, PLK1, RSU1, C2CD5, C5, ZMIZ1, PLEKHJ1, PYCR1, POLE2, ANO10, EPB41L2, MYLK, HAT1, ISOC1, CDC20,
DERA, PSRC1, TIMM9, MAP3K4, SCCPDH, ITFG1, PHKB, GLOD4, UGDH, NCK2, RPIA, HERPUD1, CCNB2, HEATR1, HMGCS1, IGF2BP2, TRIB3, MYBL2, DNAJC15, HMGCR, HS2ST1, NUP133, MSRA, CCNA2, PGM1,
PCBD1, DNAJB1, ENOPH1, CHEK2, GET1, MRPL12, LSM6, FAT1, SYNE2, FABP5, CPB2, FDFT1, PCNA, ERBB2, ITGB5, ANXA7, SERPIND1, G3BP1, SERPINA7, TRIM24, NENF, NUP93, SOAT2, AURKB, NUP85,
BLMH, CCNB1, NIPSNAP1, LYZ, SMARCC1, ITIH2, ERO1A, DDX10, LBR, BUB1B, GNAS, ADAM10, KIF15, CDK4, BNIP3L, ACAA1, HNRNPA3, MSH6, SERPINC1, FGFR4, NOL11, ST6GALNAC2, IGFBP1, DNMT1, MIS18A,
ITIH3, APOH, ASCC3, AMBP, FGA, MTHFD1, RPL36AL, RFC2, CASK, PSMD10, APIP, FIRRM, MBL2, SLC30A10, EIF4EBP1, MTREX, LRRC8D, TTC27, AHSG, TGFBR1, KDELR2, SAA4, PUM2, ALDH1A1, QPRT,
DSCC1, SLC2A10, ADH6, CLIC4, ELOVL2, TTC28, TXNDC5, MTFR1, VPS28, ANKRD27, CNOT7, PAH, VGLL4, SCARB1, ELP4, TOP2B, NR4A2, HLA-DMA, TGFBR2, PKIG, CPED1, SERPINA6, GTF2E2, ARHGEF28, BRD7,
SSBP1, HNRNPA2B1, SERPINA3, MYO10, MLLT10, FBF1, FABP1, GOLPH3L, USO1, SUSD4, ASGR1, PUS7, CFHR2, FNBP1L, ANAPC15, VRK1, NEMF, DOCK4, MCTS1, PEBP1, INTS3, SULT2A1, UTP20, SOX10, MCUB,
MLPH, ST3GAL6, PUM3, EML4, GMDS, NNT, PTGES3, CHMP6, PI15, MYH10, HIBCH, TOMM70, DROSHA, ATF6, POT1, TFB1M, CCDC86, PLIN2, DPYD, APOC3, LSM4, POLR2I, PPIP5K2, SLC2A2, CXCL6,
TBC1D5, HSPA8, XPO1, SEC23A, CFHR3, PIGR, ATP2B1, MSH2, LOC124907782, CDK6, AKR1D1, ENY2, NAV2, APOC1, SLC17A2, AGL, PROS1, UTP18, VRK2, GINS2, DIABLO, NCOA3, ADTRP, PAFAH1B3, SELE,
PAPSS2, HCLS1, LGALS8, ANAPC1, BPNT1, SEMA6D, CFI, DLK1, GLDC, PHACTR2, COG5, ELOVL6, SERPINA10, VCAM1, F9, RNASE4, PECR, WASL, AGO2, PARP1, FGL1, RGN, UGT2B17, PRPSAP1, PIGK,
COL1A2, CER1, TFRC, GNG4, MRPS30, CSRP1, SLC11A2, GDPD5, VAT1, DEK, MAPK6, GPHN, EIF3K, TPM1, LDHA, GINS1, ABCE1, PLA2G2A, NR1H4, TLR5, DAAM1, TNKS, IQGAP2, ERBB3, INCENP,
PLG, PTPRK, MRPL3, FGB, MTA1, BMP4, HSPE1, CALU, CLDN16, TOP2A, ADGRG6, ALDH8A1, ATL2, XYLT1, MRPL19, DAZAP1, NDUFB2, GLYAT, NIF3L1, B4GAT1, CSE1L, PTPN12, CALM2, C8B, PLSCR4,
LIPC, LARS1, PEG3, FAM114A1, GFOD1, PAK4, A1CF, CFHR5, ANXA6, LPP, PPFIBP1, CDK17, CCT6A, CYBA, SMC5, AP5M1, NASP, TRIP13, NUP205, LXN, LARS2, UBE2E1, ZWILCH, WDR7, ACTR3,
CANX, RSRC1, ZMYM4, ATRX, DCTPP1, ARB2A, RGS7, AK4, U2SURP, COLEC10, CCT8, MAN1A1, SMC3, FAF1, STX8, BNC2, GLB1, CD5L, NAV3, ATIC, PDHX, ORM2, SLIRP, PGAM4, PSMA3,
CYP3A7-CYP3A51P, STMN1, SEPTIN11, AGAP1, PFAS, SPRY4, ANKRD28, INTS9, CHRM3, C4BPB, NRIP1, ASXL2, CP, ASXL3, ATP7B, MYOC, PGK1, CEBPA, LYST, ATP5F1C, GPD1L, TBC1D4, TAF4B, ADAMTSL3, PRKDC,
DDX46, SCYL2, AFM, KDELR3, L1TD1, PIK3CB, PABPC1, NUP88, EEF1E1, GPATCH8, RABGAP1L, APOA2, GPR137B, ENPP1, MRPL42, OXA1L, NBAS, CUX1, TCTN2, RXRG, CNDP2, ABCG5, DUT, EHBP1, MRPS22,
ROCK2, LIN28A, MUC7, PNN, UBR5, GTPBP3, RAB15, ATP5MC1, RPS6KA3, NTAQ1, HSP90AA1, PXMP2, A2M, LMO2, UBP1, MAT1A, UGT2B28, DPPA4, ZNF835, DHCR24, RBMS3, MACF1, ADH1A, SEPTIN9, ASGR2,
DIP2C, LSM8, GCSH, MRPL39, CTSB, F13B, AHR, CEP83, AGK, DDX47, TM4SF5, PHB1, HBG1, TUBA1B, NUP43, TRIP4, CTSK, GOLPH3, EHHADH, TIPRL, FYN, COPZ1, MPC1, LRRC59, STAU2,
BTBD8, IKZF2, IGF1R, RELN, COPS6, FBXO11, GDI2, SDCBP, LTBP1, RFC3, JMJD6, APCS, MRPL23, EXOSC8, UQCRC2, MS4A6A, CLTC, COPB1, USP39, SLC6A14, PTGER2, ITGB2, DPM1, SNX5, SEC61G,
DENND2D, NOL7, RABL3, BCLAF1, AGPAT5, HDAC2, UGT2B15, MRPL48, CLASP2, AURKA, DPYSL2, VIPR1, RHOT1, PDCD6IP, ANG, FNDC3B, CKAP5, MRPS7, DNAJA1, OXR1, KIAA1549L, NCK1, DNAJC5, CEACAM7, MTMR12,
EYA3, SDHB, VPS13C, BHMT, IGSF1, AGXT, EIF3CL, NAT10, LEPROT, VPS13B, RAB8A, NCAPH, CDK1, EDEM3, ZNF146, SDHC, CPVL, GDPD3, ASPSCR1, SLC35A3, STX7, SRSF3, NFIL3, UGT2B4, TRAK2,
SPTAN1, HNRNPM, HIVEP1, SCFD1, COPB2, TYRP1, KIF4A, SERPINF1, AGO1, COMMD10, ATP6V0E2, LSM3, CALR, UBE3B, LPA, HPR, IFT81, XPO7, TTC3, GOLGA4, MRPL37, CDK14, SAE1, SMARCE1, ITGA8,
LYRM1, ANKS1A, PALS1, DCP2, MAT2B, DARS2, LRPPRC, STAP2, ARHGDIB, MAST2, NUP37, LPGAT1, PLP1, PRR14L, ADSL, AARS1, FOCAD, RTRAF, GCH1, ZNF83, DPYS, OTC, NANOG, GAP43, FBL,
RB1, ZNF528, AGGF1, SORT1, TMEM176A, EEF2KMT, BIRC5, THBS2, NR1D2, TUBA1C, PON3, TF, LEFTY1, RBM14-RBM4, BLM, DENND10, CADPS2, ZKSCAN8, C4BPA, PRKAR2B, TMEM123, ASPM, SPDEF, STAG2, DICER1,
HSP90AB1, DCBLD2, RPS6KA6, PTGER4, POU2AF1, PPIA, KRT23, NCALD, CAPN9, FGL2, ANKRD46, PDGFD, HPD, SLC5A7, HTN3, LCT, NFKBIB, ACSM2A, DNAJC13, RBL2, LASP1, ANKRD6, GAPDH, ATAD2, RPL27,
TASOR2, ESRP1, OARD1, ARPC1A, ADD3, CHCHD3, DET1, RGS5, CAMKMT, VTN, PRKACB, SARS2, AVEN, COX6B1, SLC5A4, MFHAS1, KCNA3, CPNE2, GNAQ, ACTG2, EDIL3, TFAP4, RGS4, MAP3K5, MGST2,
DHX35, FAM76A, MCM6, AIMP1, CPPED1, IFT52, APOA1, ABCD3, MTR, PARVA, SLC35A1, SLC35A5, CEP350, SLC38A4, LECT2, VSNL1, USP22, RPS11, KPNA2, MLANA, BMP6, OR10J1, IARS2, CALB1, DLGAP5,
CAPZA2, EBAG9, NCOR1, FOXN2, NR4A3, SOSTDC1, PDE6D, ACTG1, USP1, PAFAH1B1, ADAMTS1, TTF2, CLINT1, FN1, TUBB4A, RHOBTB1, MYO1D, RNF130, RCAN3, PACS1, AGMAT, PHGDH, FBXL7, ARID4B, LAMP5,
C3, GOT2, HABP2, HDAC9, DDX39A, CX3CL1, HSPD1, HNRNPR, MRPS31, EMID1, LRRC17, GAR1, GABRR1, FKBP3, RTCB, URB1, UMPS, LY86, SGK1, SLC25A24, MGA, IFRD1, GSTK1, GFPT1, LUC7L2,
UNG, ITGB3BP
